# CRCGN015_MCF10A_48H:C05

Organism: Homo sapiens
Source: Harmonizome dataset Carcinogenome Chemical Perturbation Carcinogenicity Signatures
Set type: small molecule perturbation
Association: gene-small molecule perturbation associations by differential expression of gene following small molecule perturbation
Measurement: gene expression by L1000 assay

tranilast 33.33 um perturbation at 48 h in MCF10A (Carcinogenome)

Increased expression (30):
- MAP7 (microtubule associated protein 7)
- SCRN1 (secernin 1)
- DLK1 (delta like non-canonical Notch ligand 1)
- MAST2 (microtubule associated serine/threonine kinase 2)
- BTAF1 (B-TFIID TATA-box binding protein associated factor 1)
- BTBD1 (BTB domain containing 1)
- KHDC4 (KH domain containing 4, pre-mRNA splicing factor)
- KBTBD2 (kelch repeat and BTB domain containing 2)
- BCAP29 (B cell receptor associated protein 29)
- RGS2 (regulator of G protein signaling 2)
- ZCCHC10 (zinc finger CCHC-type containing 10)
- DNAJC24 (DnaJ heat shock protein family (Hsp40) member C24)
- ATAD2B (ATPase family AAA domain containing 2B)
- MAP3K5 (mitogen-activated protein kinase kinase kinase 5)
- MAPKAPK5 (MAPK activated protein kinase 5)
- FGGY (FGGY carbohydrate kinase domain containing)
- BDH1 (3-hydroxybutyrate dehydrogenase 1)
- TMEM243 (transmembrane protein 243)
- ARID4A (AT-rich interaction domain 4A)
- ANKRD28 (ankyrin repeat domain 28)
- MED23 (mediator complex subunit 23)
- COL16A1 (collagen type XVI alpha 1 chain)
- ZFYVE16 (zinc finger FYVE-type containing 16)
- NEMF (nuclear export mediator factor)
- SCYL3 (SCY1 like pseudokinase 3)
- H2AJ (H2A.J histone)
- STXBP3 (syntaxin binding protein 3)
- RAPGEFL1 (Rap guanine nucleotide exchange factor like 1)
- LYRM1 (LYR motif containing 1)
- TSGA10 (testis specific 10)

Decreased expression (38):
MT2A, HSPA1A, ENOPH1, CDC20, LAP3, TARBP1, PRPF4, COG2, PSMD2, RPS5, APEX1, PLK2, SLBP, KRT14, JAG2, SF3B4, ZBTB35, CTSD, CSF1R, CSNK2B, FSCN1, ADA2, MT1X, ATG3, SMYD5,
IRF1, TXNRD1, TTLL1, AKIP1, MRPL37, SDAD1, CTC1, GLOD4, PRMT5, EIF4G1, PLD2, NID1, LAMP3
